Organism: Homo sapiens
Source: Harmonizome dataset Carcinogenome Chemical Perturbation Carcinogenicity Signatures
Set type: small molecule perturbation
Association: gene-small molecule perturbation associations by differential expression of gene following small molecule perturbation
Measurement: gene expression by L1000 assay

Increased expression (92):
- CASP2 (caspase 2)
- KLHL21 (kelch like family member 21)
- FGFR4 (fibroblast growth factor receptor 4)
- TIAM1 (TIAM Rac1 associated GEF 1)
- RBBP5 (RB binding protein 5, histone lysine methyltransferase complex subunit)
- MDM4 (MDM4 regulator of p53)
- SSR3 (signal sequence receptor subunit 3)
- BMP4 (bone morphogenetic protein 4)
- MTA2 (metastasis associated 1 family member 2)
- ACAA1 (acetyl-CoA acyltransferase 1)
- RBP4 (retinol binding protein 4)
- USP9Y (ubiquitin specific peptidase 9 Y-linked)
- EIF1AY (eukaryotic translation initiation factor 1A Y-linked)
- TBX2 (T-box transcription factor 2)
- RAB4A (RAB4A, member RAS oncogene family)
- C5 (complement C5)
- LYN (LYN proto-oncogene, Src family tyrosine kinase)
- GZMM (granzyme M)
- LGMN (legumain)
- PRKCH (protein kinase C eta)
- ETV6 (ETS variant transcription factor 6)
- KRT33A (keratin 33A)
- ZFY (zinc finger protein Y-linked)
- DDX3Y (DEAD-box helicase 3 Y-linked)
- RYR3 (ryanodine receptor 3)
- URB2 (URB2 ribosome biogenesis homolog)
- GTPBP8 (GTP binding protein 8)
- TIMM22 (translocase of inner mitochondrial membrane 22)
- NUTF2 (nuclear transport factor 2)
- KDM5D (lysine demethylase 5D)
- HBA1 (hemoglobin subunit alpha 1)
- SH2D1A (SH2 domain containing 1A)
- NAALADL1 (N-acetylated alpha-linked acidic dipeptidase like 1)
- TOPORS (TOP1 binding arginine/serine rich protein, E3 ubiquitin ligase)
- RPH3A (rabphilin 3A)
- GSTCD (glutathione S-transferase C-terminal domain containing)
- ZNF124 (zinc finger protein 124)
- ETS1 (ETS proto-oncogene 1, transcription factor)
- ZNF669 (zinc finger protein 669)
- CDKAL1 (CDKAL1 threonylcarbamoyladenosine tRNA methylthiotransferase)
- SLC5A6 (solute carrier family 5 member 6)
- TMEM51 (transmembrane protein 51)
- TOMM34 (translocase of outer mitochondrial membrane 34)
- GRAP2 (GRB2 related adaptor protein 2)
- NLGN4Y (neuroligin 4 Y-linked)
- TRAT1 (T cell receptor associated transmembrane adaptor 1)
- LY6G5C (lymphocyte antigen 6 family member G5C)
- PPFIA4 (PPFI scaffold protein A4)
- SMIM41 (small integral membrane protein 41)
- UTY (ubiquitously transcribed tetratricopeptide repeat containing, Y-linked)
- RNF125 (ring finger protein 125)
- CD28 (CD28 molecule)
- VSIG10 (V-set and immunoglobulin domain containing 10)
- MED31 (mediator complex subunit 31)
- HERC6 (HECT and RLD domain containing E3 ubiquitin protein ligase family member 6)
- SPRING1 (SREBF pathway regulator in golgi 1)
- KPNA5 (karyopherin subunit alpha 5)
- RELN (reelin)
- TF (transferrin)
- AGPAT5 (1-acylglycerol-3-phosphate O-acyltransferase 5)
- INCENP (inner centromere protein)
- NOC4L (nucleolar complex associated 4 homolog)
- COMMD8 (COMM domain containing 8)
- MRTO4 (MRT4 homolog, ribosome maturation factor)
- METTL8 (methyltransferase 8, tRNA N3-cytidine)
- LRIG2 (leucine rich repeats and immunoglobulin like domains 2)
- P2RX7 (purinergic receptor P2X 7)
- KCNJ14 (potassium inwardly rectifying channel subfamily J member 14)
- APOM (apolipoprotein M)
- VAV3 (vav guanine nucleotide exchange factor 3)
- CD247 (CD247 molecule)
- KANK1 (KN motif and ankyrin repeat domains 1)
- AMBP (alpha-1-microglobulin/bikunin precursor)
- SERPINC1 (serpin family C member 1)
- PIPOX (pipecolic acid and sarcosine oxidase)
- MED18 (mediator complex subunit 18)
- KIT (KIT proto-oncogene, receptor tyrosine kinase)
- TEP1 (telomerase associated protein 1)
- HNRNPL (heterogeneous nuclear ribonucleoprotein L)
- ATXN7L1 (ataxin 7 like 1)
- ZBTB18 (zinc finger and BTB domain containing 18)
- HP1BP3 (heterochromatin protein 1 binding protein 3)
- KRT33B (keratin 33B)
- TMEM120B (transmembrane protein 120B)
- BCL2 (BCL2 apoptosis regulator)
- SRC (SRC proto-oncogene, non-receptor tyrosine kinase)
- ZNF143 (zinc finger protein 143)
- ZNF652 (zinc finger protein 652)
- KCNJ9 (potassium inwardly rectifying channel subfamily J member 9)
- TRMT2B (tRNA methyltransferase 2B)
- FLCN (folliculin)
- ZNF253 (zinc finger protein 253)

Decreased expression (30):
- HMG20B (high mobility group 20B)
- BASP1 (brain abundant membrane attached signal protein 1)
- CANT1 (calcium activated nucleotidase 1)
- GDF15 (growth differentiation factor 15)
- UBA1 (ubiquitin like modifier activating enzyme 1)
- KDM5C (lysine demethylase 5C)
- CAB39 (calcium binding protein 39)
- SMC1A (structural maintenance of chromosomes 1A)
- USP9X (ubiquitin specific peptidase 9 X-linked)
- PPIC (peptidylprolyl isomerase C)
- LOC124908558 (X antigen family member 1-like)
- PSMD2 (proteasome 26S subunit ubiquitin receptor, non-ATPase 2)
- VPS39 (VPS39 subunit of HOPS complex)
- PSMG1 (proteasome assembly chaperone 1)
- MAGEA1 (MAGE family member A1)
- MAP1S (microtubule associated protein 1S)
- RAB9A (RAB9A, member RAS oncogene family)
- PPIP5K2 (diphosphoinositol pentakisphosphate kinase 2)
- FABP5 (fatty acid binding protein 5)
- ATP6AP1 (ATPase H+ transporting accessory protein 1)
- NDUFS2 (NADH:ubiquinone oxidoreductase core subunit S2)
- ANO10 (anoctamin 10)
- LRFN4 (leucine rich repeat and fibronectin type III domain containing 4)
- TUBA4A (tubulin alpha 4a)
- ATG9A (autophagy related 9A)
- ETS2 (ETS proto-oncogene 2, transcription factor)
- CKAP5 (cytoskeleton associated protein 5)
- CDK16 (cyclin dependent kinase 16)
- SMAP1 (small ArfGAP 1)
- LOC100533997 (MAGEA10-MAGEA5 readthrough)

Gene set: CRCGN017_MCF10A.TP53.M_24H:O02
UnTrt perturbation at 24 h in MCF10A.TP53.M (Carcinogenome)
